Organism: Homo sapiens
Source: Harmonizome dataset DeepCoverMOA Drug Mechanisms of Action
Set type: drug perturbation
Association: gene-small molecule associations by differential expression of gene following small molecule perturbation
Measurement: protein expression by mass spectrometry

High expression (99):
- PDCD4 (programmed cell death 4)
- MYO3A (myosin IIIA)
- NR4A2 (nuclear receptor subfamily 4 group A member 2)
- TMEM59 (transmembrane protein 59)
- COQ8A (coenzyme Q8A)
- DUSP4 (dual specificity phosphatase 4)
- TSPAN3 (tetraspanin 3)
- NDFIP1 (Nedd4 family interacting protein 1)
- APOB (apolipoprotein B)
- RNF167 (ring finger protein 167)
- SERPINE1 (serpin family E member 1)
- IRS2 (insulin receptor substrate 2)
- LTBP3 (latent transforming growth factor beta binding protein 3)
- H1-0 (H1.0 linker histone)
- ITM2B (integral membrane protein 2B)
- PCMTD2 (protein-L-isoaspartate (D-aspartate) O-methyltransferase domain containing 2)
- DKK1 (dickkopf Wnt signaling pathway inhibitor 1)
- MT2A (metallothionein 2A)
- GAS6 (growth arrest specific 6)
- POF1B (POF1B actin binding protein)
- MAFF (MAF bZIP transcription factor F)
- IGF1R (insulin like growth factor 1 receptor)
- FHIT (fragile histidine triad diadenosine triphosphatase)
- PIP (prolactin induced protein)
- ZC3H6 (zinc finger CCCH-type containing 6)
- AHNAK2 (AHNAK nucleoprotein 2)
- ELK3 (ETS transcription factor ELK3)
- KLHL36 (kelch like family member 36)
- H1-10 (H1.10 linker histone)
- DUSP6 (dual specificity phosphatase 6)
- NDRG1 (N-myc downstream regulated 1)
- EGR1 (early growth response 1)
- MPZL2 (myelin protein zero like 2)
- ITM2C (integral membrane protein 2C)
- MFSD6 (major facilitator superfamily domain containing 6)
- RNF13 (ring finger protein 13)
- JUN (Jun proto-oncogene, AP-1 transcription factor subunit)
- LAMC2 (laminin subunit gamma 2)
- HAL (histidine ammonia-lyase)
- ATE1 (arginyltransferase 1)
- PPL (periplakin)
- KDELR1 (KDEL endoplasmic reticulum protein retention receptor 1)
- ADGRG6 (adhesion G protein-coupled receptor G6)
- FBXL20 (F-box and leucine rich repeat protein 20)
- FOSL1 (FOS like 1, AP-1 transcription factor subunit)
- DAP (death associated protein)
- CYP24A1 (cytochrome P450 family 24 subfamily A member 1)
- KMT5C (lysine methyltransferase 5C)
- UNG (uracil DNA glycosylase)
- SLC6A17 (solute carrier family 6 member 17)
- TMEM200A (transmembrane protein 200A)
- SLC44A2 (solute carrier family 44 member 2 (CTL2 blood group))
- PABIR2 (PABIR family member 2)
- PBXIP1 (PBX homeobox interacting protein 1)
- TRIM2 (tripartite motif containing 2)
- LAPTM4A (lysosomal protein transmembrane 4 alpha)
- AXL (AXL receptor tyrosine kinase)
- SLC2A4RG (SLC2A4 regulator)
- ZNF805 (zinc finger protein 805)
- NDFIP2 (Nedd4 family interacting protein 2)
- CRIM1 (cysteine rich transmembrane BMP regulator 1)
- TSPAN5 (tetraspanin 5)
- TRIML2 (tripartite motif family like 2)
- ESAM (endothelial cell adhesion molecule)
- ADGRF1 (adhesion G protein-coupled receptor F1)
- ACVR1B (activin A receptor type 1B)
- SDHAF4 (succinate dehydrogenase complex assembly factor 4)
- LMBRD1 (LMBR1 domain containing 1)
- SOCS2 (suppressor of cytokine signaling 2)
- ZNF362 (zinc finger protein 362)
- CTHRC1 (collagen triple helix repeat containing 1)
- HECA (HECA ribonucleoprotein granule regulator)
- CDT1 (chromatin licensing and DNA replication factor 1)
- CCN2 (cellular communication network factor 2)
- TRIB1 (tribbles pseudokinase 1)
- C1QTNF3 (C1q and TNF related 3)
- H6PD (hexose-6-phosphate dehydrogenase/glucose 1-dehydrogenase)
- HEXD (hexosaminidase D)
- TCEAL4 (transcription elongation factor A like 4)
- RNASE4 (ribonuclease A family member 4)
- TM7SF3 (transmembrane 7 superfamily member 3)
- PAM (peptidylglycine alpha-amidating monooxygenase)
- RTN2 (reticulon 2)
- ELF4 (E74 like ETS transcription factor 4)
- ZFTRAF1 (zinc finger TRAF-type and ring finger containing 1)
- APOBEC3G (apolipoprotein B mRNA editing enzyme catalytic subunit 3G)
- MT-CO1 (mitochondrially encoded cytochrome c oxidase I)
- HSD17B8 (hydroxysteroid 17-beta dehydrogenase 8)
- CRBN (cereblon)
- MSRB2 (methionine sulfoxide reductase B2)
- NBR1 (NBR1 autophagy cargo receptor)
- GSTA1 (glutathione S-transferase alpha 1)
- PNPLA2 (patatin like domain 2, triacylglycerol lipase)
- CD63 (CD63 molecule)
- ANKRD2 (ankyrin repeat domain 2)
- PPTC7 (protein phosphatase targeting COQ7)
- ACAD10 (acyl-CoA dehydrogenase family member 10)
- MT1L (metallothionein 1L (pseudogene))
- ACY1 (aminoacylase 1)

Low expression (99):
- PPP1R26 (protein phosphatase 1 regulatory subunit 26)
- AAGAB (alpha and gamma adaptin binding protein)
- CHAC1 (ChaC glutathione specific gamma-glutamylcyclotransferase 1)
- PRELID3B (PRELI domain containing 3B)
- PRELID1 (PRELI domain containing 1)
- DUSP7 (dual specificity phosphatase 7)
- PDP2 (pyruvate dehydrogenase phosphatase catalytic subunit 2)
- XIRP1 (xin actin binding repeat containing 1)
- UBE2H (ubiquitin conjugating enzyme E2 H)
- TRIB3 (tribbles pseudokinase 3)
- SESN2 (sestrin 2)
- SLC7A11 (solute carrier family 7 member 11)
- AXIN2 (axin 2)
- NEU1 (neuraminidase 1)
- MKLN1 (muskelin 1)
- BUB1 (BUB1 mitotic checkpoint serine/threonine kinase)
- NAGS (N-acetylglutamate synthase)
- PSAT1 (phosphoserine aminotransferase 1)
- ZRANB1 (zinc finger RANBP2-type containing 1)
- PLK1 (polo like kinase 1)
- VDR (vitamin D receptor)
- ABCF2 (ATP binding cassette subfamily F member 2)
- RUNDC1 (RUN domain containing 1)
- RAB43 (RAB43, member RAS oncogene family)
- RNF115 (ring finger protein 115)
- MICA (MHC class I polypeptide-related sequence A)
- DNAJB5 (DnaJ heat shock protein family (Hsp40) member B5)
- SLC1A4 (solute carrier family 1 member 4)
- ZNF277 (zinc finger protein 277)
- GABARAPL2 (GABA type A receptor associated protein like 2)
- ZMYND19 (zinc finger MYND-type containing 19)
- ANKRD52 (ankyrin repeat domain 52)
- SORT1 (sortilin 1)
- AURKA (aurora kinase A)
- KPNA2 (karyopherin subunit alpha 2)
- CDC20 (cell division cycle 20)
- DNAL4 (dynein axonemal light chain 4)
- SYAP1 (synapse associated protein 1)
- CEP72 (centrosomal protein 72)
- UBXN2B (UBX domain protein 2B)
- SHCBP1 (SHC binding and spindle associated 1)
- STC2 (stanniocalcin 2)
- TENT5A (terminal nucleotidyltransferase 5A)
- AMD1 (adenosylmethionine decarboxylase 1)
- NES (nestin)
- ODC1 (ornithine decarboxylase 1)
- GMDS (GDP-mannose 4,6-dehydratase)
- HMGCS1 (3-hydroxy-3-methylglutaryl-CoA synthase 1)
- UCK1 (uridine-cytidine kinase 1)
- ZUP1 (zinc finger containing ubiquitin peptidase 1)
- KBTBD8 (kelch repeat and BTB domain containing 8)
- FUT1 (fucosyltransferase 1 (H blood group))
- EIF1AD (eukaryotic translation initiation factor 1A domain containing)
- CDC6 (cell division cycle 6)
- DONSON (DNA replication fork stabilization factor DONSON)
- CCNB1 (cyclin B1)
- TPGS1 (tubulin polyglutamylase complex subunit 1)
- IPPK (inositol-pentakisphosphate 2-kinase)
- AEN (apoptosis enhancing nuclease)
- DLGAP5 (DLG associated protein 5)
- CHKA (choline kinase alpha)
- TOP2A (DNA topoisomerase II alpha)
- UBE2S (ubiquitin conjugating enzyme E2 S)
- CCDC138 (coiled-coil domain containing 138)
- MTMR4 (myotubularin related protein 4)
- TYMS (thymidylate synthetase)
- TTLL4 (tubulin tyrosine ligase like 4)
- SPATA2 (spermatogenesis associated 2)
- ASNS (asparagine synthetase (glutamine-hydrolyzing))
- CDC34 (cell division cycle 34, ubiquitin conjugating enzyme)
- RBIS (ribosomal biogenesis factor)
- CEBPB (CCAAT enhancer binding protein beta)
- AP1S2 (adaptor related protein complex 1 subunit sigma 2)
- TUBE1 (tubulin epsilon 1)
- DNAJC15 (DnaJ heat shock protein family (Hsp40) member C15)
- GREB1 (growth regulating estrogen receptor binding 1)
- LSM10 (LSM10, U7 small nuclear RNA associated)
- HMOX1 (heme oxygenase 1)
- LRRC58 (leucine rich repeat containing 58)
- LTV1 (LTV1 ribosome biogenesis factor)
- UBE2R2 (ubiquitin conjugating enzyme E2 R2)
- CCND3 (cyclin D3)
- C5orf34 (chromosome 5 open reading frame 34)
- GRB10 (growth factor receptor bound protein 10)
- BCL9 (BCL9 transcription coactivator)
- ZCCHC2 (zinc finger CCHC-type containing 2)
- DEPDC7 (DEP domain containing 7)
- UCK2 (uridine-cytidine kinase 2)
- NUFIP2 (nuclear FMR1 interacting protein 2)
- RNF6 (ring finger protein 6)
- SLC3A2 (solute carrier family 3 member 2)
- MAP7D1 (MAP7 domain containing 1)
- HMGCR (3-hydroxy-3-methylglutaryl-CoA reductase)
- CENPE (centromere protein E)
- KDM4A (lysine demethylase 4A)
- CDC123 (cell division cycle 123)
- ACBD6 (acyl-CoA binding domain containing 6)
- RAB18 (RAB18, member RAS oncogene family)
- CSDE1 (cold shock domain containing E1)

Gene set: OSI-027
Link: https://pubchem.ncbi.nlm.nih.gov/compound/135398516
